# TTLL12

Organism: Homo sapiens
Source: CM4AI KOLF21J CRISPRi Gene Perturbation Atlas, Harmonizome

Up-regulated genes (250):
AADACL4, ABCA4, ABCB11, ABCG5, ACOX1, ADGB, ADPRHL1, AEBP1, AGR3, AICDA, AKAIN1, ALLC, ANKRD22, ANXA13, APOL1, ARHGAP39, ASAH1, ATP2B3, ATXN7L3B, AWAT1, BANF2, BARX2, BHLHA9, BIN2, BMP3,
BSND, BTBD16, BTK, C11orf87, C13orf46, CCDC61, CCDC9B, CCN5, CCND2, CD6, CDC14B, CDRT15L2, CEACAM8, CENPL, CENPU, CFAP184, CFI, CGGBP1, CHAC1, CHRD, CIROP, CLDN16, CLEC18B, CLEC19A, CLTC,
CNTF, CORO6, COXFA4L2, CRB1, CTAGE9, CYP1A1, CYP26C1, CYP2E1, CYP3A43, DBNDD1, DCAF17, DEFB135, DHRS7C, DNAJB14, DPPA3, DPY19L2, DYNAP, ECH1, EDDM3A, ERFE, EXOC3L1, FABP1, FAM110D, FAM151A, FANCB,
FBXL6, FKRP, FOXC1, FPR2, GAB3, GDF9, GFRA1, GJB4, GLRA3, GOLGA8R, GPR183, GRAP, GREM1, GSTA1, HAVCR1, HES2, HK3, HKDC1, HLA-DQA1, HLF, HMX3, HS6ST2, HSPA2, IARS1, ICA1L,
IRX4, ISM2, ITIH6, ITPRID1, JPH4, KCND3, KCNE1, KCNJ10, KCNJ4, KCNJ9, KCNV1, KIF11, KIF20B, KLF10, KLHL34, KRABD1, KRT17, LAMA5, LAMP3, LCNL1, LCTL, LGSN, LHX5, LIMS4, LRRC32,
LY96, MAGEB3, MB, MILR1, MMP13, MOGAT1, MOV10L1, MS4A4E, MTX2, MYADM, MYOM3, NAALADL2, NEUROD1, NFATC2IP, NKX2-2, NKX3-2, NLRC5, NLRP3, NOVA1, NOX3, NPFF, NPR3, NRXN1, NTN5, NUTM2A,
OIT3, OLFM1, OLIG2, OPN1LW, OR10G3, OR11A1, OR2A7, OR2AJ1, OR2D3, OR52E5, OR52E6, OR9Q1, OTOS, PADI1, PCDHB13, PCDHB9, PCDHGB1, PFAS, PGA5, PHF2, PI16, PIH1D2, PIWIL3, PKHD1L1, PLA1A,
PLGLB2, PLPP4, PMEPA1, PNLIPRP1, PNPLA1, PRDM6, PRELP, PRPH2, PRR29, PSG3, PSKH2, PSTPIP2, PTK2, PTPRC, PTPRM, RAB1B, RADIL, RAET1G, RANBP9, RASSF4, RDH12, REN, RFC1, RFT1, RGS9BP,
RHOJ, RIBC1, RNF130, RNF148, RNF175, S100A1, SEPTIN14, SERPINA11, SERPINA12, SERTM2, SH2D6, SIGLEC5, SLC22A7, SLC26A4, SLC46A2, SLC4A1, SLC6A2, SMIM22, SMIM35, SPATA21, SPMIP3, SPTLC1, ST6GALNAC2, STING1, STMND1,
STOML3, STOX2, SYTL5, TAS2R13, TBC1D23, TBC1D28, TBPL2, TCF21, TF, TIGD5, TLR8, TMCO2, TMEM235, TMEM240, TNFRSF13B, TREH, TXNDC8, UBA7, ULBP1, WFDC1, WNT10B, ZDHHC15, ZNF19, ZNF728, ZPBP
